# LJP007 HT29 24H-CGP-60474-0.12

Organism: Homo sapiens
Source: Enrichr library LINCS L1000 Chem Pert
Set type: genes differentially expressed after treatment with a drug or compound
Resource: https://clue.io/

Up-regulated or higher (146):
ACKR3, ADARB1, ADCY1, ALDH5A1, ALDOA, ANKRD36B, ASPN, ATF3, ATXN1, BCHE, CADM1, CCN1, CCN2, CCND2, CD3D, CDKN1C, CHAC1, CHI3L1, CILP, CITED2, CKB, COL2A1, COL4A5, COL5A2, COL9A3,
COXFA4, CSRP2, DMD, DSE, DST, DUSP10, DYNLT3, EGR1, EGR2, ENO2, ENPP1, FOS, FOSB, FOXN3, FRY, GADD45B, GATAD1, GOLGA8A, GOLGA8B, GPRASP1, GREB1, H1-2, H4C8, HACD1, HBE1,
HLA-DQA1, HLA-DQB1, HOMER3, IDS, IER3, IFI6, IFITM1, IGFBP2, IGFBP3, IGFBP5, IKZF1, IL2RG, IL6, ISG15, ITGA7, ITM2A, ITPR1, JUN, KCNJ16, KLHL24, LDOC1, LGALS1, LOC339290, LOX, LYN,
MAGEB2, MAPKAPK3, MDFIC, MDM2, MEG3, METRN, MMP9, MPPE1, MSX1, MXI1, MXRA7, MYCN, MYL6B, NCAM1, NGRN, NIBAN1, NQO2, NR3C1, NR4A1, NR4A2, NR4A3, NTS, OBSL1, PCOLCE2, PDK4,
PDLIM3, PLOD2, POSTN, PPFIBP1, PSPH, RBP1, RCAN1, RGS16, RNMT, RPS5, SALL1, SDC2, SECISBP2L, SEL1L3, SEPTIN6, SERPINA3, SF1, SFRP4, SHMT2, SLC25A36, SLC2A3, SMYD3, SNX10, SOCS3, SORD,
SPOCK1, STC1, STC2, SULF1, TCEAL9, TCF4, TFPI2, TM7SF2, TMSB15A, TRA2A, TSPAN7, TTC3, UCHL1, VAV3, VEGFA, VWA5A, WFDC2, WSB1, ZFPM2, ZNF331, ZSCAN18

Down-regulated or lower (92):
ACTN4, AKAP1, AKR1B10, ATP1B1, CA1, CCNA2, CCNB2, CCT5, CD164, CD24, CDC20, CDC25B, CEACAM1, CEACAM5, CEACAM6, CEACAM7, CLTC, CSE1L, CSNK1D, CXCL14, DCK, DKK1, ELOVL1, ETS2, FBL,
FERMT1, GAS2L1, GRWD1, HEATR1, HMGB2, HMGCS1, HNRNPAB, HOXA10, HPGD, IGFBP4, IL1R2, IVNS1ABP, JCHAIN, KCTD12, KLF5, KLK5, KLK6, KPNA2, KRT14, KRT5, LASP1, LTF, MALL, MARCKS, MELK,
NAT1, NOC3L, NOP56, NUP62, PCNA, PIP4K2B, PLEC, PLK1, PNP, PSMG1, PTGDS, PUF60, RASSF2, RNPS1, RPL37A, S100A2, S100A7, S100A9, S100P, SDC4, SERPINB5, SFN, SLC35F2, SNRPB, SPINK1,
SUV39H1, SYNRG, TAGLN2, TGFBR2, TIMM9, TM4SF1, TM9SF3, TRIM29, TXLNA, TYMS, UBE2C, UBE3C, UGT2B17, XBP1, XK, XPO7, YWHAE
